Gene list: BRD-K52850071_JAK3 Inhibitor II_PC3_24.0_h_10.0_um
Species: Homo sapiens
Database: Harmonizome dataset LINCS L1000 CMAP Signatures of Differentially Expressed Genes for Small Molecules
Set type: small molecule perturbation
Association: gene-small molecule associations by differential expression of gene following small molecule perturbation
Measurement: gene expression by L1000 assay

Increased expression (42):
- 1060P11.3
- ALDH1A1 (aldehyde dehydrogenase 1 family member A1)
- BEX1 (brain expressed X-linked 1)
- CA2 (carbonic anhydrase 2)
- CCP110 (centriolar coiled-coil protein 110)
- CD36 (CD36 molecule (CD36 blood group))
- CD40 (CD40 molecule)
- COL4A5 (collagen type IV alpha 5 chain)
- CPA3 (carboxypeptidase A3)
- CRABP2 (cellular retinoic acid binding protein 2)
- CSF2RB (colony stimulating factor 2 receptor subunit beta)
- DEPP1 (DEPP autophagy regulator 1)
- DHRS1 (dehydrogenase/reductase 1)
- FRY (FRY microtubule binding protein)
- GALC (galactosylceramidase)
- GUSBP11 (GUSB pseudogene 11)
- IGFBP2 (insulin like growth factor binding protein 2)
- IGHD (immunoglobulin heavy constant delta)
- IGHM (immunoglobulin heavy constant mu)
- IGL (immunoglobulin lambda locus)
- IGLJ3 (immunoglobulin lambda joining 3)
- IGLL3P (immunoglobulin lambda like polypeptide 3, pseudogene)
- IGLV2-23 (immunoglobulin lambda variable 2-23)
- IGLV3-19 (immunoglobulin lambda variable 3-19)
- JCHAIN (joining chain of multimeric IgA and IgM)
- LDOC1 (LDOC1 regulator of NFKB signaling)
- LYN (LYN proto-oncogene, Src family tyrosine kinase)
- PHGDH (phosphoglycerate dehydrogenase)
- PYCARD (PYD and CARD domain containing)
- RFNG (RFNG O-fucosylpeptide 3-beta-N-acetylglucosaminyltransferase)
- RTN1 (reticulon 1)
- SERPINA1 (serpin family A member 1)
- SFRP1 (secreted frizzled related protein 1)
- SFTPB (surfactant protein B)
- TCF7L2 (transcription factor 7 like 2)
- TFF3 (trefoil factor 3)
- TNFSF10 (TNF superfamily member 10)
- TRD (T cell receptor delta locus)
- TRDV3 (T cell receptor delta variable 3)
- TRIB3 (tribbles pseudokinase 3)
- TXNIP (thioredoxin interacting protein)
- WARS1 (tryptophanyl-tRNA synthetase 1)

Decreased expression (38):
ATP6V0E1, CHPT1, LYPLA1, CYCS, TNFRSF10B, MREG, G3BP1, TYRP1, CSGALNACT1, SLPI, CXCL5, LAMC2, PEBP1, EIF4B, CHEK1, IGFBP3, BCAT1, SERPINE1, RRAGD, CCNG1, SNAPC1, YWHAE, NCK2, ATF3, CENPN,
BCL2A1, MXRA7, CDH2, PFKFB3, NIP7, XPO7, SAMD4A, TNFAIP3, HOMER1, DARS1, CRISP3, BAG2, GLDC
